Organism: Homo sapiens
Source: CM4AI KOLF21J CRISPRi Gene Perturbation Atlas, Harmonizome

Up-regulated genes (273):
ACKR3, ADAMTS15, ADAMTS18, ADD2, ADRA1D, AGT, AIPL1, ALOXE3, APOL1, ARF5, ARL4D, ATG2A, ATP13A4, ATP1B3, ATP6V0E2, ATRIP, AWAT1, B3GNT9, BARX1, BEST1, BICD1, BRICD5, BTN1A1, C10orf67, C11orf87,
C1orf162, C8G, C8orf48, C9, C9orf152, CA3, CASP2, CASP4, CCDC17, CCDC184, CCDC194, CCDC39, CCDC9B, CCL27, CD160, CD164L2, CD300A, CD68, CDKN2D, CHL1, CHRD, CISH, CLDN12, CMKLR2, CNDP1,
CNTN5, COL11A2, COL20A1, COX7A1, CPLX3, CR1, CRACR2A, CRTC2, CTBP2, CTXN2, CYP26A1, CYP4B1, DGAT2, DGAT2L6, DGCR6, DNAAF1, DNAH8, DOCK2, DRD2, DYNAP, EGR1, ELF4, EMC8, EME2, EPAS1,
EPHA5, EPN3, EPS8L2, ERFE, ERVFRD-1, ETV3L, FAM169A, FAM20A, FAM240A, FBXO41, FCRL5, FGF10, FGFRL1, FLACC1, FLI1, FMO5, FRMPD2, FXYD5, GALNT9, GCN1, GCNT3, GDF6, GIMAP4, GJA5, GLYAT,
GNG13, GOLGA6L4, GPD1, GPR157, GPR179, GPR183, GPR22, GPR68, GPX2, GRPEL2, H1-3, HIBCH, HMGN3, HMX3, HRH4, HSD17B8, IFT70A, IL17B, INAFM2, INKA1, IRF4, ITPRID1, JADE2, KCNJ16, KCNK2,
KCTD19, KIAA0825, KLHL1, KLHL31, KRABD1, KYNU, LGALS9, LIF, LILRB3, LMNTD2, LOC124903233, LRRIQ3, LRTM1, LY6G5C, MAEL, MAP1S, MARCHF5, MARCOL, METTL3, MIA, MISP3, MMP28, MROH7, MTCH1, MUC15,
MUSK, MYBPC3, MYL3, MYOT, NDUFB2, NECAB1, NIBAN3, NNMT, NPIPA6, NPIPA9, NR1H3, NUDT16, NUF2, NUMBL, OPLAH, OR10A6, OR1F1, OR52E4, OR8A1, OR9Q1, OSGIN1, PABPC1L2B, PARK7, PCCA, PCDHB12,
PCDHGC4, PIK3C2A, PLA2G2A, PLCB1, PLCZ1, PLP2, PLSCR1, PMP22, PNPLA5, POM121L2, POMC, PPP1R3C, PRAP1, PRB3, PRDM6, PRR13, PTK6, QRFP, RANBP2, RBPJL, RGS8, RPS11, RSPH10B, RTP1, SCLY,
SERF1A, SERPIND1, SETD7, SHBG, SHD, SHE, SLC13A5, SLC22A9, SLC26A11, SLC29A4, SLC35G5, SLC44A4, SLC46A2, SLC47A2, SLC49A3, SLC52A1, SLC60A1, SLC6A20, SLC7A9, SMIM17, SMYD5, SNAP25, SOAT2, SPATA32, SPATA45,
SPEGNB, SPI1, SRL, SSC5D, STAC2, STAR, STMN4, STYXL2, SULT1A3, TBC1D10A, TBC1D21, TBL3, TDRD1, TENT4A, TEX53, TF, TFEC, THAP11, TMEM143, TMEM215, TMEM229B, TMEM31, TMEM81, TMEM86A, TNFRSF11B,
TPPP3, TRIM59, TSHR, TUBB8, UBE3A, UPK3B, UPK3BL2, USP50, USP6, VCX, VKORC1, VRK1, VSX1, WNT5A, YAF2, ZBTB12, ZC4H2, ZDHHC14, ZNF441, ZNF597, ZNF705D, ZNF770, ZNF780A

Silenced gene: SNTB2
